Gene list: ICAM1
Species: Homo sapiens
Database: Harmonizome dataset LINCS L1000 CMAP CRISPR Knockout Consensus Signatures
Description: intercellular adhesion molecule 1. This gene encodes a cell surface glycoprotein which is typically expressed on endothelial cells and cells of the immune system. It binds to integrins of type CD11a / CD18, or CD11b / CD18 and is also exploited by Rhinovirus as a receptor. [provided by RefSeq, Jul 2008] (NCBI Entrez Gene Database, 3383)
Link: https://ncbi.nlm.nih.gov/gene/3383
Set type: gene perturbation
Association: gene-gene associations by differential expression of gene A following perturbation of gene B
Measurement: gene expression by L1000 assay

Increased expression (250):
DNAJA3, MAMLD1, JCHAIN, HOPX, ZNF395, LAPTM4B, GABRP, KRT23, FGF13, FABP4, HSPB1, RGCC, ARNT2, CXCL10, ADAMDEC1, SOX9, APOBEC3B, SCGB2A1, ELF5, AREG, GPRC5B, PCK1, SRGN, EREG, CD59,
GSTZ1, DMD, EMX2, S100P, SMC1A, ID4, SLC2A5, KLK6, PDCD4, NTRK2, MYRF, FKBP4, CXCL14, INHBB, GBP1, GRN, TFPI, SYT1, KRT7, KLK10, CLU, TM4SF4, ATF3, ZFP36, TBXA2R,
SLC6A14, LY75, SERPINB1, SPINK5, IFI44L, ALDH1A1, CD53, MYO1C, TRIM16, IFI27, TUBA4A, FOXG1, CEACAM1, RAPGEF2, GPR171, MID1, CLDN10, CRYAB, PHLDA1, UBE2J1, PBX1, OBSL1, IL17RB, ZNF512B, CST1,
BAMBI, BPHL, NCALD, ADAMTS1, WNT5A, INAVA, IGFBP2, LMO2, PDE8B, CD40, PRSS21, USP18, CYTL1, CLIC2, DDX11, KLF11, KLK7, ADAM28, GZMA, PLK1, EFHD1, FGFR2, DRC9, LPAR6, TPP1,
HAL, CD38, KLK5, SLC75A1, PRAME, VGLL4, GJA1, ORC1, SCRG1, FABP1, GIMAP4, CXCL11, PDE4B, BTG3, NR1H3, ADH5, PTH2R, ACSL5, RCAN1, ADH1B, TCTA, GTF3A, TNFRSF17, SERPINB8, DAP,
PBLD, SMAD3, CST7, BBOX1, PPL, MT1F, JAG1, PFN2, PITX1, FSCN1, SLURP1, IFIT3, SNCAIP, MMP7, PDHX, SGCE, ADIRF, RSAD2, EPHB3, S100A8, EFNB3, TOX3, RAB13, PLPPR1, PDGFRA,
PALMD, RBM3, NEBL, PROM1, HEY2, CALML5, RUSF1, DEFB1, RCN2, SEZ6L2, PTPN3, DLG5, UQCRC2, ATP9A, PNOC, ADGRG1, ARG1, LECT2, PNMA8A, SST, PSMA7, SLC24A3, HPGD, EPAS1, CD69,
CCL4, DCTN6, LAMA5, IFI44, CEACAM5, CFH, RTP4, CYP1A1, GZMB, CLIC5, PLCB1, AKR1C3, CD74, SCGB1D2, IL18, GIMAP6, IL2RB, C5orf15, LTBR, MT2A, CIAPIN1, NDUFB5, EGR3, SLC26A3, ZNF185,
ENTPD1, TFEC, BID, GINS1, NEDD9, ALDH5A1, ALG5, CDH17, GEM, DNASE1L3, SERPINB9, OASL, LIMS1, CD27, ADGRG2, PCGF2, TYMS, GCNT3, TYRP1, RANBP9, LEPROT, GNAS, DENND3, HLA-B, IDO1,
HSPA4, KAT2B, PPARG, KRT6B, CEACAM6, CRABP1, MMP11, YTHDF1, PTGIS, KRT20, IL15RA, CTSC, PPIF, KLF2, GGH, HSD17B2, SULT1C2, NAB1, ADAT1, RRAS2, PYGB, TMPRSS4, TFRC, ERLIN2, MKNK1

Decreased expression (248):
RPS4Y1, DHRS2, CTSZ, PIN1, NDRG1, KDM5D, SERPINE2, HMG20B, G0S2, GATA2, GAPDH, EIF1AY, UAP1, DNM1L, GNAQ, NRIP3, SFRP4, DDX3Y, VAV3, OAZ1, ALDH1A2, KRT19, ADAM10, EMP3, THBS4,
IL6ST, PTHLH, ICAM1, PTPRE, CXCL1, SRPX, CUX1, ALDH1A3, TSPAN1, AEBP1, PGAM1, KDM3A, TPSAB1, CD1E, RGS10, SLC2A3, LCN2, ADO, CNTN1, SYNE1, SLC27A3, ZNF91, PCDH9, CXCL8, CALCA,
WDR47, PBX3, INHBA, IRX5, ELOVL5, DNAJC12, SCD, FRS2, NPC2, IGFBP6, TTC39A, ETS1, DHCR24, CRY1, ARHGAP45, LUC7L3, DPYSL2, MYB, LGALS1, KCNN2, MKNK2, HACD3, ENO2, HAS2, HLA-DQA1,
HLA-DPA1, FBXO11, MBOAT7, SLC4A4, OCRL, GAS7, LTA4H, RYBP, LOX, PAQR3, ATP8B1, S100A2, CD37, METRN, CD1C, PTK2B, CELF2, DACH1, CD1B, MSL2, TAGLN, NDUFS7, LTF, P2RX5, NUDT11,
PLAT, BTBD3, CTTN, GATA3, PCNX4, TIMM22, CLEC11A, ZNF331, CAPRIN2, RABGAP1L, ITM2A, S100A11, ELOVL4, TBC1D31, NPTX2, AKAP13, ELP1, LPCAT1, ITPRID2, LYZ, COXFA4L2, ZDHHC17, ZNF432, GPM6B, KCNK12,
PRKCB, NOTCH2NLA, GAS6, PRG2, FGL2, AGPAT5, SCAF4, MB, BRD2, GAMT, LSM7, SLC16A1, PTPN13, CCL2, MSN, SC5D, MACIR, SLC35D1, GPC3, MEX3C, ZNF562, MOCOS, FHOD3, CCND1, SMURF2,
PRKAR2B, MMP2, RRAGA, CRKL, GBE1, ZNF423, DYRK2, PPP4R3A, ACOT7, SELPLG, PIK3R1, ANKRD10, TYK2, PPFIA1, DKFZP586I1420, ARHGEF18, MLF1, PDP1, NOTCH2, HYOU1, H2AC25, COQ8A, KMT5B, COLEC12, CRLF1,
PDE8A, RSRP1, THAP9-AS1, ELOVL2, UBR7, FIS1, CNPY3, DBF4, MUC4, SSBP2, THSD7A, ITPK1, MAP3K3, USP9Y, ZBTB35, NPM3, MAPK9, VWA5A, ZBTB10, ERBB3, PENK, OSMR, BACH2, AK1, ATXN7L3B,
GLUL, DNMT3B, ITGA4, ALDH3B2, NUP43, MLXIP, ABCF1, MLPH, ZNF106, QKI, LEF1, DUSP10, MOK, PLK2, SKIC3, ZNF22, ASRGL1, UGDH, EFHD2, TBCB, KCNS3, DAZAP1, DNMT1, CLPP, PELI2,
NKX3-1, TNC, GALNT3, HAUS2, CHD1, VPS13A, TRPM4, SH3TC1, TLE5, NTM, CEP15, FAR2, PRDX2, ADAM22, HSPA2, NAP1L3, H2AX, NR2C1, INSR, CDH2, DUSP1, KCNK1, TAF15
